felbinac
Homo sapiens, DSigDB

Evidence: expression signature from Connectivity Map microarrays

Up in HL60 cells (8):
- AOC1 (amine oxidase copper containing 1)
- ATXN3L (ataxin 3 like)
- CDH6 (cadherin 6)
- CSHL1 (chorionic somatomammotropin hormone like 1)
- DSPP (dentin sialophosphoprotein)
- EPHA7 (EPH receptor A7)
- KRT14 (keratin 14)
- MAP3K13 (mitogen-activated protein kinase kinase kinase 13)
